Organism: Mus musculus
Source: Enrichr library HDSigDB Mouse 2021
Set type: gene signatures collected for Huntington's disease research
Resource: https://www.hdinhd.org/

Genes (393):
Abca1, Abra, Acot10, Actc1, Actn2, Actn4, Adcy5, Aff3, Agl, Amd1, Amotl2, Anapc13, Angptl7, Ank1, Ankhd1, Ankrd1, Ankrd23, Ankrd55, Anxa2, Apln, Aqp11, Arap1, Atp1b4, Atp2a1, Atp2a2,
Azin1, Bcl6, Bgn, Bmp7, Bzw2, C1qtnf3, C1qtnf5, C2cd2, Calm1, Camk1d, Camk2d, Cast, Cavin4, Ccar1, Ccdc146, Ccdc3, Ccl2, Ccnd1, Ccndbp1, Cd163, Cd44, Cd81, Cd93, Cdc14a, Cdh4,
Cdh5, Cdk11b, Cdk15, Cdkn1c, Cep41, Chac1, Chd7, Chp1, Chrna9, Chrng, Cib2, Ciita, Clec2f, Clip1, Cntfr, Cntn1, Cntnap2, Cog8, Col14a1, Col18a1, Col3a1, Col6a6, Copg2, Cpeb2, Cpne2,
Cpne8, Crat, Crip2, Crip3, Csrp3, Ctxn3, Cyb5r3, Cyfip2, Dab2ip, Dbp, Ddah1, Ddit4l, Ddx20, Dgcr2, Dhcr24, Dlk1, Dnajc1, Dok5, Dpep1, Ecm1, Eda2r, Egflam, Eif3e, Eif5b, Emp1,
Emp3, Enkur, Ercc5, Exosc8, Fabp3, Fabp5, Fam133b, Fbln7, Fhl1, Fkbp5, Fli1, Flna, Flnc, Flrt3, Fmnl3, Fndc5, Foxo1, Fscn1, Ftsj3, Fxr1, Galnt15, Gatad1, Get4, Glul, Gnl2,
Gpatch8, Gpcpd1, Gpr146, Gprc5a, Gpt2, Gpx3, Grb14, Greb1, Grem2, Hivep2, Hk2, Hmcn2, Hmgcl, Hmgn3, Hsf2, Hsp90aa1, Hspb1, Hspb3, Hspb7, Hspb8, Hspg2, Hvcn1, Idh2, Ifit1bl1, Ift122,
Igf2, Igfbp4, Ighm, Il12rb2, Il33, Inmt, Kazald1, Kbtbd12, Kcnab1, Kcnma1, Kcnn3, Klf13, Klf15, Klhdc1, Klhl23, Klhl41, Kmt5a, Kremen1, Krt18, Krt222, Larp1, Lcn2, Ldlr, Lgals3bp, Lhx2,
Lmcd1, Lmna, Lnpk, Lrp2bp, Lrrc15, Lrtm1, Luc7l3, Lypd6, Lyve1, Macf1, Maged2, Mal, Manf, Map2k2, Map3k7cl, Map7d1, Mapkapk5, Mapt, Mbp, Mcfd2, Mcm7, Med13l, Meox2, Mettl15, Mettl21c,
Mgam, Mlxipl, Mmd2, Morc4, Mpzl3, Mrln, Mrpl23, Mrpl43, Mss51, Mstn, mt-Td, Mustn1, Mxra7, Myh1, Myh2, Myh3, Myh6, Myh8, Mymk, Myoz2, Naa15, Nab2, Ncmap, Ndufa8, Nenf,
Nes, Neu2, Nexn, Nfatc2, Ngfr, Nnat, Nog, Npnt, Npr2, Nrep, Nrip1, Nrxn3, Ntng1, Nudt6, Nxn, Ogn, Olfml2b, Omd, Otog, Pappa, Pax7, Pcbd1, Pcp4l1, Pdap1, Pde4a,
Pdlim1, Pdlim7, Pfkfb3, Pgm5, Phip, Pi16, Pik3ca, Pim1, Pknox2, Pkp4, Pla2g2d, Pla2g7, Plac8, Plcd4, Plekhb1, Plekho1, Plin4, Plin5, Plpp3, Pnisr, Pnrc2, Pon1, Popdc1, Popdc3, Ppp1r12a,
Ppp1r3c, Prnd, Procr, Prune2, Psmb6, Psmb7, Ptx3, Qrich1, Qrsl1, Rad9b, Rbfox1, Rbm24, Reln, Rhoc, Rnpc3, Rp9, Rpl13, Rps13, Rps23, Rrad, Rsbn1l, Rskr, Runx1, Rxfp1, Rxrg,
S100a4, Sacs, Samd14, Sbk2, Scara5, Scg3, Schip1, Sctr, Scx, Sec24a, Sec62, Sema5b, Sh3bgrl3, Shisa4, Slc25a25, Slc43a3, Slc47a1, Slco2b1, Sln, Smox, Smpx, Smtnl1, Snhg20, Snhg9, Snrnp48,
Socs2, Sorbs2, Sox11, Sox6, Spc25, Spcs2, Speg, Spon1, Stc2, Strbp, Strit1, Stxbp4, Sult1a1, Syn3, Sytl2, Tagln2, Tal2, Tcea3, Tceal5, Tceal7, Tead4, Tek, Tenm3, Thbs1, Timp3,
Tiparp, Tm6sf1, Tmem109, Tmem185a, Tmod2, Tnfsf13, Tnnc1, Tnni1, Tob1, Tpm2, Tpm3, Tppp, Tppp3, Traf3, Trank1, Trdn, Trerf1, Tshz2, Tspan13, Tubb2b, Tubb6, Txnip, Ubap2l, Ube2r2, Ube3a,
Uchl1, Upf2, Usp18, Usp2, Vamp1, Vamp5, Vcan, Wbp1l, Xirp1, Yipf2, Ywhaz, Zbtb16, Zcchc14, Zdbf2, Zdhhc17, Zeb2, Zfand5, Zfhx3

Gene set: Expression In 4 Wk WT Mice Vs 4 Wk HSALR Myotonic Dystrophy Mice GSE60487
Study: GSE60487
